# CPC019 MCF7 24H-BRD-K65904652-10.0

Organism: Homo sapiens
Source: Enrichr library LINCS L1000 Chem Pert
Set type: genes differentially expressed after treatment with a drug or compound
Resource: https://clue.io/

Up-regulated or higher (38):
- CCNA2 (cyclin A2)
- AASS (aminoadipate-semialdehyde synthase)
- PECR (peroxisomal trans-2-enoyl-CoA reductase)
- APRT (adenine phosphoribosyltransferase)
- GTPBP8 (GTP binding protein 8)
- CHRD (chordin)
- GHR (growth hormone receptor)
- GCAT (glycine C-acetyltransferase)
- PLS1 (plastin 1)
- GAPDH (glyceraldehyde-3-phosphate dehydrogenase)
- ATP6V0A1 (ATPase H+ transporting V0 subunit a1)
- ARHGAP19 (Rho GTPase activating protein 19)
- IMPG1 (interphotoreceptor matrix proteoglycan 1)
- DCK (deoxycytidine kinase)
- ATP6V0E1 (ATPase H+ transporting V0 subunit e1)
- ADCYAP1 (adenylate cyclase activating polypeptide 1)
- ARHGAP22 (Rho GTPase activating protein 22)
- ADH5 (alcohol dehydrogenase 5 (class III), chi polypeptide)
- POU3F2 (POU class 3 homeobox 2)
- COCH (cochlin)
- CHRNA2 (cholinergic receptor nicotinic alpha 2 subunit)
- CCL17 (C-C motif chemokine ligand 17)
- DBP (D-box binding PAR bZIP transcription factor)
- FBXL6 (F-box and leucine rich repeat protein 6)
- CORO1A (coronin 1A)
- PRR5 (proline rich 5)
- CAPRIN1 (cell cycle associated protein 1)
- CPNE6 (copine 6)
- ALPG (alkaline phosphatase, germ cell)
- DNAH3 (dynein axonemal heavy chain 3)
- ISYNA1 (inositol-3-phosphate synthase 1)
- CFH (complement factor H)
- CYP2R1 (cytochrome P450 family 2 subfamily R member 1)
- ETHE1 (ETHE1 persulfide dioxygenase)
- CDC20 (cell division cycle 20)
- SNHG20 (small nucleolar RNA host gene 20)
- ABCC8 (ATP binding cassette subfamily C member 8)
- CCDC144A (coiled-coil domain containing 144A)

Down-regulated or lower (6):
- AP1M2 (adaptor related protein complex 1 subunit mu 2)
- DUSP4 (dual specificity phosphatase 4)
- GRB10 (growth factor receptor bound protein 10)
- NOSIP (nitric oxide synthase interacting protein)
- OXA1L (OXA1L mitochondrial inner membrane insertase)
- RPS6 (ribosomal protein S6)
